Organism: Homo sapiens
Source: Enrichr library LINCS L1000 CRISPR KO Consensus Sigs
Set type: genes differentially expressed after knockdown, knockout, mutation or overexpression of the named gene
Resource: https://maayanlab.cloud/sigcom-lincs/#/Download

Up-regulated or higher (245):
ABAT ABCC3 ABCG2 ACAA2 ADM AFF1 AKAP9 AKR1B10 AKT3 AMIGO2 ANK3 ANKRD12 ANXA1 ARHGAP15 ARHGEF3 ARHGEF6 ATF3 ATP1B3 AUTS2 BBX BMP2 BSG BTG2 C3AR1 CA12
CAPN3 CCL5 CCN2 CCNI CD14 CD3D CD70 CD96 CDA CDC20 CDKN1A CEACAM1 CHD7 CHGB CIDEC CLDN8 CLTB CNN1 COG7 COL5A2 COL9A2 CRABP1 CREB3L2 CRYAB CST1
CTSB CTSC CTSZ CX3CL1 CXCL10 CXCL13 CXCL9 CYP27B1 DDIT3 DHRS2 DKK1 DMXL2 DNAJB2 DPYD EFHD1 EFHD2 EGR1 EIF2S3 EIF3H ELF5 ELMO1 ENPP1 ERAP2 ERP44 EXT2
FBP1 FCGBP FDX1 FERMT1 FLRT2 FN1 FNDC3B FXYD5 GALNT7 GBP2 GCH1 GLIPR1 GNAS GPM6B GPRASP1 GPRC5A GRK5 HBEGF HEY1 HGF HIRA HK2 HMOX1 HOMER1 HS2ST1
HSD11B2 HSPA1A HSPA6 HSPB1 HSPD1 ID3 IGSF1 IKBKE IL2RG IL32 INSR IQGAP2 IRF1 ISG20 ITM2A KCNN4 KLF9 KLHL24 KRT14 KRT7 KRT81 KYNU LAIR1 LAMB1 LAMB3
LAMC2 LHFPL2 LPAR6 LRRFIP1 LRRN3 MAGEA1 MAGEA12 MAGEA3 MAGEA6 MAL MBD2 MCTP1 MGP MKNK2 MMP12 MT1G MT1H MT1HL1 MT1X MT2A MYH11 MYOF NDRG1 NEBL NR1D2
NRCAM NSA2 NTRK2 NUDT9 OLFML2A PABPC4 PAN2 PBX3 PCDH9 PDE3B PDE8B PDIA3 PDZRN3 PEG10 PEG3 PER1 PIK3IP1 PITX1 PLAAT3 PLOD2 PMM2 PNMA8A POSTN PPARG PPIB
PRSS21 PSMF1 PTPRCAP RASSF4 RBMS1 RBP4 RCAN1 RCBTB2 RGS16 RGS4 RHOBTB3 RNF128 ROBO1 RRAGD RTCA RUNX1T1 S100A7 S100P SAT1 SCGB2A2 SCNN1A SCPEP1 SELE SERINC3 SERPINA1
SERPINB5 SFRP1 SH3GL2 SLC2A3 SLC67A1 SLC7A7 SMAD3 SMC1A SOX10 SPRR3 SQSTM1 SRC SRSF5 SSBP2 ST3GAL5 STUB1 STXBP2 SULT1A1 SVIL TBX3 TCEAL2 TESC TG TICAM1 TKT
TM4SF1 TMEM87A TNFAIP3 TNFSF13 TNFSF4 TOR1A TP53I3 TREM1 TRPS1 UPP1 VIM VLDLR VNN1 VPS37B WDR7 YWHAZ ZFP36 ZNF331 ZNF706 ZNF91

Down-regulated or lower (245):
P4HB, SDHAF3, CELSR1, CMTM6, SPON1, KAZN, MDK, ZBTB18, IFITM2, FADS1, TGFBI, WFDC2, CNN3, COXFA4, CLEC3B, LRIG1, SLC2A2, TRIM8, MUC16, HMGCS1, CIT, LPCAT1, RPA3, SCARA3, FBXO5,
GNG10, EIF1AY, EPS8, MNS1, COMP, AADAC, NFATC3, KIF23, DLGAP5, ENPP4, DHCR24, RNASE1, ITIH3, DSC1, GRAMD4, ALPL, SCD, FIS1, TYRP1, SPAG6, GHR, DSG1, PLK4, MAD2L1, MSMO1,
ST6GALNAC5, CASP2, GUCY1B1, BAD, AQP1, ALDH3B2, ACAT2, IGFBP4, KLK8, SCGB1A1, UGT2B4, MSLN, FOXM1, ITIH1, GSTA1, LSM4, RBP1, LGR5, TM7SF2, PRKD3, TRAPPC4, UGCG, SKP2, THY1, AMZ2,
BANK1, DCK, ASRGL1, KLK7, ARG1, ACSBG1, LEPR, ELN, TUBA1A, ACTL6A, CST6, TPPP3, FKBP1B, CA2, CRIP2, C3, CYB5A, DEFB1, HBB, WASF1, IFITM1, IGFBP1, KDM5D, SPA17, DNALI1,
LPAR1, ADAM28, CPS1, NDUFB6, NUSAP1, RAD51AP1, CFAP45, ABCC4, TMEM14B, NR1H4, SUMO3, GMPR, FASN, MSMB, PID1, NMU, CHI3L1, POLR2G, CHTOP, IGF1, LCE2B, RARRES2, AKR7A2, SERPING1, CDH6,
ABCB6, ADO, PSAT1, FADS2, PPA2, PCSK6, TK1, BEX3, P4HTM, COPS7A, PCMTD2, SHCBP1, IL7, TMEM231, SPON2, NUP85, COL18A1, C1R, RACGAP1, SLC44A4, DEGS1, CCNB2, PTGS1, INSIG1, SLC37A4,
SIKE1, FBXO11, SERPINC1, HS3ST1, CP, TFF3, GC, TXLNA, DDX3Y, LANCL1, ALDH1B1, HPR, MEIS1, LYPD1, EEF1A2, DNAJA3, RPS4Y1, E2F8, ALDH4A1, BCAM, HP, PRC1, CYP51A1, CPOX, HAL,
ACSL4, C6, IL1R1, VCAM1, HMGN1, ZBBX, FLG, SYNGR2, FDPS, IDH2, MLF1, PLTP, RTN2, LSS, TXNDC9, PGC, CFHR2, KIF20A, LY6E, AGT, STAT3, IL6R, TMA16, GRB7, BTBD3,
VPS72, SQLE, ETS2, SYBU, LBP, KIAA0232, PSPH, AQP4, CFH, NNMT, SELENOW, MX1, DHCR7, SORD, ANOS1, FGFR3, CCDC170, HMGB3, SCAF4, PLEKHA5, TSPYL5, NOTCH2NLA, PFKM, CLU, IGFBP2,
TMSB15A, DYNLT1, GAL, CXCL6, ECT2, CYP2A6, SPRY1, EXPH5, CDCA4, EFHC2, IDI1, FSTL1, EREG, C4BPA, RUNX1, TTK, NINJ2, TFR2, LAPTM4B, CETN2

Set: C22ORF46
